EGR1 KO MOUSE GSE16974 CREEDSID GENE 552 UP
Mus musculus (genes given as human orthologs), ChEA3 benchmark signatures

Content: genes that go up after a single transcription factor is knocked out, knocked down or overexpressed (GEO study)

Genes (254):
ACADM ADNP AKR1A1 AMD1 ANAPC13 ANP32E APOE APPL2 ARL3 ATP5F1A ATP5F1C ATP5F1D ATP5F1E ATP5MC3 ATP5MK ATP5PD ATP5PO ATP6AP2 ATP6V1C1 BBS5 BNIP3 C12orf57 C1QBP CACNA2D3 CADM1
CALB2 CCDC126 CD81 CDIPT CGGBP1 CHCHD10 CHMP4B CIRBP CKB CLU CNGA1 CNIH1 CNTD1 COL6A1 COL9A1 COQ7 COX4I1 COX5B COX6A1 COX6B1 COX7A2 COXFA4 CPLX3 CPSF1 CSE1L
CST3 CTNNB1 CYC1 DBP EBPL EEF1A1 EEF1E1 EGR1 EI24 EIF1 EIF3C EIF3F EIF3G ELP2 ENO1 EXTL2 FAU FBXW11 FNTA FSCN1 GARS1 GAS5 GCSH GLMN GLRX5
GNAT2 GNB5 GNG3 GPRASP1 GPX4 GRINA GSTM5 GUCA1A GUCA1B GUK1 HACD3 HIGD2A HK2 HMGB3 HMGN3 HNRNPA0 HNRNPDL HPCAL1 HTRA1 IL5 IP6K2 ITM2C KLC3 KLF9 KRT18
LAMP1 LAMTOR1 LARP4B LDHA MCFD2 ME1 MFF MICOS10 MT2A MYL12B NAE1 NDUFA5 NDUFA8 NDUFA9 NDUFB11 NDUFB3 NDUFB7 NDUFB9 NDUFC2 NDUFS2 NDUFS6 NDUFS7 NDUFV2 NDUFV3 NEFL
NFKBIA NME2 NRL NSMCE4A OPN1MW PABPN1 PARL PCBP3 PCNA PDCD5 PEBP1 PFKM PHPT1 PITPNM1 PLCXD2 POLR2B POLR2G PPIA PPM1B PPP2CA PPP2R1A PRNP PRPF19 PSMA2 PSMB3
PSMB4 PSMD14 PTGDS PTTG1 QDPR RAB5A RBM3 RBM7 RBP1 RBP3 REEP6 RGR RHO RHOB RNF187 ROMO1 RP1L1 RPL10 RPL10A RPL11 RPL12 RPL15 RPL18 RPL18A RPL22
RPL23 RPL24 RPL27A RPL28 RPL3 RPL32 RPL34 RPL36 RPL36A RPL37A RPL4 RPL5 RPL6 RPL7A RPL9 RPLP0 RPLP1 RPLP2 RPS14 RPS15 RPS17 RPS2 RPS28 RPS3 RPS4X
RPS5 RPS7 RPS8 RPSA RRAGC RTBDN RWDD4 SAG SARAF SDF2 SELENBP1 SELENOP SELENOW SLC12A5 SLC25A3 SLC2A1 SLC4A10 SNAP47 SNHG8 SNRNP27 SNRPB SNRPD2 SNX17 SQSTM1 SUCLA2
SUMO2 TAB3 TCEAL9 TCP1 TECR TIMM23 TKT TLCD5 TMA7 TMEM165 TMX2 TRIM28 TRMT112 TSC22D1 TTR TUBA1B TULP1 UBA52 UCKL1 UNC119 UQCRB UQCRFS1 USP2 VDAC2 VSX2
VTI1B WDR11 WDR17 ZRANB2
